Gene set: Erythromycin_NCI-H23
Species: Homo sapiens
Database: Harmonizome dataset Tahoe Therapeutics Tahoe 100M Perturbation Atlas
Description: Erythromycin perturbation in NCI-H23 cell line (Tahoe Therapeutics)
Set type: drug perturbation
Association: gene-drug perturbation associations by differential expression of gene following drug perturbation
Measurement: gene expression by RNA-seq

Increased expression (100):
EEF1A1, EGR1, ERRFI1, EEF2, TLN1, GOLGA4, RPS2, COPA, ETS1, NPM1, TRIO, HSPA8, WNK1, BAZ2A, KDM3A, PER1, RPL4, ANO6, NR4A1, HERC4, FLNA, ELL2, PRP4K, EIF4B, ARID1A,
GOLT1B, ALG13, HIVEP2, BRD2, SRSF4, GOLGA3, SRRM2, DENND1A, PGAM4, NCOR2, PRRC2C, EIF4H, BHLHE40, CLTC, EIF3A, SPAG9, PPP1R15A, PRKRIP1, AP2B1, MARCHF4, EIF2AK3, DHFR, NABP1, KDM6B, UBR4,
ESYT2, ASH1L, ATP6V0A1, HADHA, KAT6A, NFAT5, FAM114A1, SEC16A, WDR43, LEMD3, ANKZF1, PNN, EZR, MYPN, SRRM1, H1-4, SRP54, HSPA5, ZFC3H1, NFE2L1, LRRC23, ATF6, KIF5B, IQGAP1, SAMD4A,
DOT1L, RLF, PCLO, KIF1A, H1-0, GOLGB1, TMF1, USP53, DCAF8, PPFIA1, NUMA1, MKI67, TXNRD1, PRRC2A, YY1AP1, CAPRIN2, DGKD, TMEM39A, WNT2B, MAT2A, KIFC1, KIF1B, TMA7, SNRNP200, SHC1

Decreased expression (100):
- GAPDH (glyceraldehyde-3-phosphate dehydrogenase)
- VIM (vimentin)
- TMSB10 (thymosin beta 10)
- AKAP12 (A-kinase anchoring protein 12)
- PTMA (prothymosin alpha)
- IMMP2L (inner mitochondrial membrane peptidase subunit 2)
- POTEF (POTE ankyrin domain family member F)
- RPL35A (ribosomal protein L35a)
- HSP90AA1 (heat shock protein 90 alpha family class A member 1)
- RPS21 (ribosomal protein S21)
- ERO1A (endoplasmic reticulum oxidoreductase 1 alpha)
- RPL23 (ribosomal protein L23)
- MYL12B (myosin light chain 12B)
- TFPI2 (tissue factor pathway inhibitor 2)
- ITPR2 (inositol 1,4,5-trisphosphate receptor type 2)
- PFN1 (profilin 1)
- MT2A (metallothionein 2A)
- RPLP0 (ribosomal protein lateral stalk subunit P0)
- OSMR (oncostatin M receptor)
- EIF2AK2 (eukaryotic translation initiation factor 2 alpha kinase 2)
- RPS8 (ribosomal protein S8)
- TPM4 (tropomyosin 4)
- VDAC1 (voltage dependent anion channel 1)
- HNRNPA2B1 (heterogeneous nuclear ribonucleoprotein A2/B1)
- TANC2 (tetratricopeptide repeat, ankyrin repeat and coiled-coil containing 2)
- IFI6 (interferon alpha inducible protein 6)
- ENO1 (enolase 1)
- LDHB (lactate dehydrogenase B)
- RPL19 (ribosomal protein L19)
- HLA-B (major histocompatibility complex, class I, B)
- CSDE1 (cold shock domain containing E1)
- RPLP1 (ribosomal protein lateral stalk subunit P1)
- RPL37 (ribosomal protein L37)
- RPS24 (ribosomal protein S24)
- YWHAB (tyrosine 3-monooxygenase/tryptophan 5-monooxygenase activation protein beta)
- GRAMD1B (GRAM domain containing 1B)
- PNPT1 (polyribonucleotide nucleotidyltransferase 1)
- CCT4 (chaperonin containing TCP1 subunit 4)
- KRT18 (keratin 18)
- NCOA7 (nuclear receptor coactivator 7)
- PABPC1 (poly(A) binding protein cytoplasmic 1)
- RPL12 (ribosomal protein L12)
- PTPN12 (protein tyrosine phosphatase non-receptor type 12)
- RRM2 (ribonucleotide reductase regulatory subunit M2)
- WWOX (WW domain containing oxidoreductase)
- HSPD1 (heat shock protein family D (Hsp60) member 1)
- LDHA (lactate dehydrogenase A)
- TPI1 (triosephosphate isomerase 1)
- NIPBL (NIPBL cohesin loading factor)
- CAPZA1 (capping actin protein of muscle Z-line subunit alpha 1)
- PGK1 (phosphoglycerate kinase 1)
- ACTR2 (actin related protein 2)
- SMURF2 (SMAD specific E3 ubiquitin protein ligase 2)
- CDK17 (cyclin dependent kinase 17)
- TOP2A (DNA topoisomerase II alpha)
- YBX1 (Y-box binding protein 1)
- SYNCRIP (synaptotagmin binding cytoplasmic RNA interacting protein)
- TPM2 (tropomyosin 2)
- PRKDC (protein kinase, DNA-activated, catalytic subunit)
- IGF1R (insulin like growth factor 1 receptor)
- TPT1 (tumor protein, translationally-controlled 1)
- PHF20 (PHD finger protein 20)
- BBX (BBX high mobility group box domain containing)
- ACTG1 (actin gamma 1)
- BSG (basigin (Ok blood group))
- MTHFD1L (methylenetetrahydrofolate dehydrogenase (NADP+ dependent) 1 like)
- HSP90B1 (heat shock protein 90 beta family member 1)
- CSGALNACT1 (chondroitin sulfate N-acetylgalactosaminyltransferase 1)
- PDIA3 (protein disulfide isomerase family A member 3)
- EIF5B (eukaryotic translation initiation factor 5B)
- SPDYA (speedy/RINGO cell cycle regulator family member A)
- RPL8 (ribosomal protein L8)
- RPS15 (ribosomal protein S15)
- YAP1 (Yes1 associated transcriptional regulator)
- S100A10 (S100 calcium binding protein A10)
- UBC (ubiquitin C)
- SERBP1 (SERPINE1 mRNA binding protein 1)
- RPS19 (ribosomal protein S19)
- RPLP2 (ribosomal protein lateral stalk subunit P2)
- KPNB1 (karyopherin subunit beta 1)
- RICTOR (RPTOR independent companion of MTOR complex 2)
- HNRNPU (heterogeneous nuclear ribonucleoprotein U)
- PSMA7 (proteasome 20S subunit alpha 7)
- RPL9 (ribosomal protein L9)
- NF1 (neurofibromin 1)
- KLF6 (KLF transcription factor 6)
- RASSF8 (Ras association domain family member 8)
- PHIP (PHIP subunit of CUL4-Ring ligase complex)
- ITGB1 (integrin subunit beta 1)
- RPS10 (ribosomal protein S10)
- P4HB (prolyl 4-hydroxylase subunit beta)
- RPS29 (ribosomal protein S29)
- RPS4X (ribosomal protein S4 X-linked)
- OLA1 (Obg like ATPase 1)
- MARCKS (myristoylated alanine rich protein kinase C substrate)
- CD2AP (CD2 associated protein)
- RPL26 (ribosomal protein L26)
- TWF1 (twinfilin actin binding protein 1)
- ZMYND8 (zinc finger MYND-type containing 8)
- RPS27 (ribosomal protein S27)
